Organism: Homo sapiens
Source: Harmonizome dataset Tahoe Therapeutics Tahoe 100M Perturbation Atlas
Set type: drug perturbation
Association: gene-drug perturbation associations by differential expression of gene following drug perturbation
Measurement: gene expression by RNA-seq

Increased expression (100):
- NFAT5 (nuclear factor of activated T cells 5)
- TP63 (tumor protein p63)
- CD44 (CD44 molecule (IN blood group))
- DST (dystonin)
- MT1E (metallothionein 1E)
- PSD3 (pleckstrin and Sec7 domain containing 3)
- RASSF8 (Ras association domain family member 8)
- IMMP2L (inner mitochondrial membrane peptidase subunit 2)
- MT2A (metallothionein 2A)
- HLA-B (major histocompatibility complex, class I, B)
- ZDHHC14 (zDHHC palmitoyltransferase 14)
- TSC22D1 (TSC22 domain family member 1)
- CADM2 (cell adhesion molecule 2)
- RPS12 (ribosomal protein S12)
- MACF1 (microtubule actin crosslinking factor 1)
- RPS10 (ribosomal protein S10)
- DNER (delta/notch like EGF repeat containing)
- BCAR3 (BCAR3 adaptor protein, NSP family member)
- PLEKHA4 (pleckstrin homology domain containing A4)
- GBE1 (1,4-alpha-glucan branching enzyme 1)
- EEF2 (eukaryotic translation elongation factor 2)
- RUNX1 (RUNX family transcription factor 1)
- CAPRIN2 (caprin family member 2)
- RPL37A (ribosomal protein L37a)
- SEMA3A (semaphorin 3A)
- APP (amyloid beta precursor protein)
- SLK (STE20 like kinase)
- NFKBIA (NFKB inhibitor alpha)
- ESYT2 (extended synaptotagmin 2)
- DPYD (dihydropyrimidine dehydrogenase)
- ANGPTL4 (angiopoietin like 4)
- PIAS2 (protein inhibitor of activated STAT 2)
- B2M (beta-2-microglobulin)
- PTPRF (protein tyrosine phosphatase receptor type F)
- TANC2 (tetratricopeptide repeat, ankyrin repeat and coiled-coil containing 2)
- NPAS2 (neuronal PAS domain protein 2)
- RAB27B (RAB27B, member RAS oncogene family)
- RAD51B (RAD51 paralog B)
- CSMD3 (CUB and Sushi multiple domains 3)
- PLSCR1 (phospholipid scramblase 1)
- PLEC (plectin)
- BIRC3 (baculoviral IAP repeat containing 3)
- JUN (Jun proto-oncogene, AP-1 transcription factor subunit)
- RIGI (RNA sensor RIG-I)
- LPP (LIM domain containing preferred translocation partner in lipoma)
- HDAC9 (histone deacetylase 9)
- FTH1 (ferritin heavy chain 1)
- PRELID2 (PRELI domain containing 2)
- GYS1 (glycogen synthase 1)
- TRIM56 (tripartite motif containing 56)
- MT1X (metallothionein 1X)
- RPS8 (ribosomal protein S8)
- PLK2 (polo like kinase 2)
- RACK1 (receptor for activated C kinase 1)
- RPS3 (ribosomal protein S3)
- SMYD3 (SET and MYND domain containing 3)
- EPHA4 (EPH receptor A4)
- UBE2E3 (ubiquitin conjugating enzyme E2 E3)
- TNS3 (tensin 3)
- ENO2 (enolase 2)
- PCDH1 (protocadherin 1)
- IFI6 (interferon alpha inducible protein 6)
- AHNAK2 (AHNAK nucleoprotein 2)
- KRT18 (keratin 18)
- SUMF1 (sulfatase modifying factor 1)
- ZC3HAV1 (zinc finger CCCH-type containing, antiviral 1)
- RNF213 (ring finger protein 213)
- TNIP1 (TNFAIP3 interacting protein 1)
- DDX41 (DEAD-box helicase 41)
- RPS17 (ribosomal protein S17)
- EHBP1 (EH domain binding protein 1)
- RPL36A (ribosomal protein L36a)
- SOD2 (superoxide dismutase 2)
- DDX17 (DEAD-box helicase 17)
- CEP250 (centrosomal protein 250)
- PRKAG2 (protein kinase AMP-activated non-catalytic subunit gamma 2)
- VEGFA (vascular endothelial growth factor A)
- GNGT1 (G protein subunit gamma transducin 1)
- ZFP36L1 (ZFP36 like 1 zinc finger CCCH-type)
- TPRG1 (tumor protein p63 regulated 1)
- ERC1 (ELKS/RAB6-interacting/CAST family member 1)
- LYST (lysosomal trafficking regulator)
- NONO (non-POU domain containing octamer binding)
- ITPR3 (inositol 1,4,5-trisphosphate receptor type 3)
- BNIP3L (BCL2 interacting protein 3 like)
- NR2F1 (nuclear receptor subfamily 2 group F member 1)
- ERRFI1 (ERBB receptor feedback inhibitor 1)
- KTN1 (kinectin 1)
- DOCK11 (dedicator of cytokinesis 11)
- MYO18A (myosin XVIIIA)
- RPS27 (ribosomal protein S27)
- PODXL (podocalyxin like)
- PMP22 (peripheral myelin protein 22)
- PDE10A (phosphodiesterase 10A)
- DPYSL2 (dihydropyrimidinase like 2)
- ITGB4 (integrin subunit beta 4)
- EGFR (epidermal growth factor receptor)
- RAD50 (RAD50 double strand break repair protein)
- FKBP5 (FKBP prolyl isomerase 5)
- FBXL4 (F-box and leucine rich repeat protein 4)

Decreased expression (100):
- VIM (vimentin)
- HSP90B1 (heat shock protein 90 beta family member 1)
- HSPA5 (heat shock protein family A (Hsp70) member 5)
- GAPDH (glyceraldehyde-3-phosphate dehydrogenase)
- TXNRD1 (thioredoxin reductase 1)
- PTMA (prothymosin alpha)
- TM4SF1 (transmembrane 4 L six family member 1)
- HSP90AA1 (heat shock protein 90 alpha family class A member 1)
- TMSB10 (thymosin beta 10)
- CENPF (centromere protein F)
- RAI1 (retinoic acid induced 1)
- SMC4 (structural maintenance of chromosomes 4)
- PHLDB2 (pleckstrin homology like domain family B member 2)
- SCD (stearoyl-CoA desaturase)
- HSP90AB1 (heat shock protein 90 alpha family class B member 1)
- POLR2A (RNA polymerase II subunit A)
- ARL6IP1 (ARL6 interacting reticulophagy regulator 1)
- HNRNPA2B1 (heterogeneous nuclear ribonucleoprotein A2/B1)
- NPM1 (nucleophosmin 1)
- GARS1 (glycyl-tRNA synthetase 1)
- USP34 (ubiquitin specific peptidase 34)
- TOP2A (DNA topoisomerase II alpha)
- EIF1 (eukaryotic translation initiation factor 1)
- TMEM41B (transmembrane protein 41B)
- HDLBP (high density lipoprotein binding protein)
- SMURF2 (SMAD specific E3 ubiquitin protein ligase 2)
- AHNAK (AHNAK nucleoprotein)
- PRDX1 (peroxiredoxin 1)
- MAP1LC3B (microtubule associated protein 1 light chain 3 beta)
- RABGEF1 (RAB guanine nucleotide exchange factor 1)
- MKI67 (marker of proliferation Ki-67)
- GPRC5A (G protein-coupled receptor class C group 5 member A)
- RTN4 (reticulon 4)
- KMT2E (lysine methyltransferase 2E (inactive))
- RPL5 (ribosomal protein L5)
- KPNB1 (karyopherin subunit beta 1)
- RPS6 (ribosomal protein S6)
- NUCKS1 (nuclear casein kinase and cyclin dependent kinase substrate 1)
- SEPTIN7 (septin 7)
- RRM2 (ribonucleotide reductase regulatory subunit M2)
- ATRX (ATRX chromatin remodeler)
- RBM25 (RNA binding motif protein 25)
- KDM3A (lysine demethylase 3A)
- IQGAP1 (IQ motif containing GTPase activating protein 1)
- GCLM (glutamate-cysteine ligase modifier subunit)
- AP3B1 (adaptor related protein complex 3 subunit beta 1)
- HNRNPH1 (heterogeneous nuclear ribonucleoprotein H1)
- DIAPH3 (diaphanous related formin 3)
- ACTR2 (actin related protein 2)
- SLC4A7 (solute carrier family 4 member 7)
- HSPD1 (heat shock protein family D (Hsp60) member 1)
- ANLN (anillin, actin binding protein)
- SRGAP1 (SLIT-ROBO Rho GTPase activating protein 1)
- ADGRG6 (adhesion G protein-coupled receptor G6)
- KIF5B (kinesin family member 5B)
- RAPGEF6 (Rap guanine nucleotide exchange factor 6)
- CANX (calnexin)
- SLC38A2 (solute carrier family 38 member 2)
- SON (SON DNA and RNA binding protein)
- ARHGAP29 (Rho GTPase activating protein 29)
- ASAP1 (ArfGAP with SH3 domain, ankyrin repeat and PH domain 1)
- ACTG1 (actin gamma 1)
- ASPM (assembly factor for spindle microtubules)
- EIF4A1 (eukaryotic translation initiation factor 4A1)
- MORF4L2 (mortality factor 4 like 2)
- SGO2 (shugoshin 2)
- GOLGA4 (golgin A4)
- PRKDC (protein kinase, DNA-activated, catalytic subunit)
- TAX1BP1 (Tax1 binding protein 1)
- CAPZA1 (capping actin protein of muscle Z-line subunit alpha 1)
- ECT2 (epithelial cell transforming 2)
- CTNNA1 (catenin alpha 1)
- GAN (gigaxonin)
- ANXA1 (annexin A1)
- TNPO1 (transportin 1)
- TBL1XR1 (TBL1X/Y related 1)
- RBM39 (RNA binding motif protein 39)
- EIF4G2 (eukaryotic translation initiation factor 4 gamma 2)
- FTL (ferritin light chain)
- RPLP1 (ribosomal protein lateral stalk subunit P1)
- GLS2 (glutaminase 2)
- ARID4B (AT-rich interaction domain 4B)
- ZEB1 (zinc finger E-box binding homeobox 1)
- CALM2 (calmodulin 2)
- JMJD1C (jumonji domain containing 1C)
- MARK3 (microtubule affinity regulating kinase 3)
- ZFAND3 (zinc finger AN1-type containing 3)
- WDR45B (WD repeat domain 45B)
- SLC38A1 (solute carrier family 38 member 1)
- CELF1 (CUGBP Elav-like family member 1)
- IGF2BP3 (insulin like growth factor 2 mRNA binding protein 3)
- FLNB (filamin B)
- RPL13A (ribosomal protein L13a)
- EPRS1 (glutamyl-prolyl-tRNA synthetase 1)
- ERO1A (endoplasmic reticulum oxidoreductase 1 alpha)
- MYL12B (myosin light chain 12B)
- KIF14 (kinesin family member 14)
- DEK (DEK proto-oncogene)
- NSD2 (nuclear receptor binding SET domain protein 2)
- ETNK1 (ethanolamine kinase 1)

Gene list: Triamcinolone_MIA PaCa-2
Triamcinolone perturbation in MIA PaCa-2 cell line (Tahoe Therapeutics)
